DTX1
Homo sapiens, CM4AI KOLF21J CRISPRi Gene Perturbation Atlas, Harmonizome

Up-regulated genes (211):
CLEC4G TAC3 SLC26A1 MS4A12 TSKS CDK7 PRND GDF9 CIITA DCN FAM170A DLX3 BGN CASR MSX1 SNRPC CSTL1 UAP1 MRS2 ADH1B DHH TMEM156 GPKOW GHRH UBN2
ITGAL MAP1LC3C POU3F3 CES4A SSTR1 SOWAHA MSC EPCIP FGL1 PNOC C17orf113 EDAR SMIM5 TGM4 ST18 LRP8 ABCE1 CD3G GJA3 CLSTN1 KCNA6 TNFSF10 UTP25 TREX2 RGCC
SMIM35 EXOC3L4 SMIM45 OR4N2 IL23R TTC16 DRP2 ITPKA JAG2 ST6GALNAC1 NOBOX ULBP1 UGT2B4 NFE2 CETP SLC38A8 CXCL16 RPL22 POU3F2 RSPH10B CHRDL2 GALNT15 CYP2C19 PPBP NPFFR1
FMO2 KLHL8 POLR2A TBXA2R HUS1B CNOT12 RBPJ FOXP3 CA5B HACL1 TCN1 OR9A4 BHMT2 MPL GPR183 FZD1 ATOH1 EFCC1 PTGIR CTXN3 SIRPB2 TMPRSS3 LTK MYO1A DUSP12
OTOF SLA2 GTF2I ADAMTSL5 CDK18 CTAGE9 ARHGAP36 PAX2 DSG3 HEPN1 LYSMD2 MYMK HBZ RBBP4 IRX4 SLC24A3 SCN10A FAM3D TIMD4 UNC93A TAS2R5 SH3BP1 PLA1A MTX1 ACTR3
SBSN APOD DUOXA1 TMPRSS7 TMEM204 WNT2 GNL1 CEP295NL DNAJC5B CNTN6 UBE2U LRRC24 TXNDC8 TRPM5 PAK1IP1 ATP6V0D2 FGF10 PITX3 VIL1 LAMB4 BSX TSR2 TIGD1 CLEC1A OTUD6A
SEC14L1 TUBB8B OR10A4 ARFGEF1 HAPLN1 ITGB7 CLDN23 RSPO1 FICD CRH RSPH4A DMRTC1B PTPRB PCDHB9 CTSE NAPB ELL GRAPL ASGR2 FXYD5 EXPH5 SIK1 STMND1 UBA7 ADGRG1
PPP1R27 NAA11 OPRL1 DEFB107B BHLHE41 NR5A1 RPS25 ERAS ZNF584 TPBGL GPR62 HSPA12A KLK5 TSHZ1 SLC46A2 SIGLEC6 ACKR2 ARFGEF3 KIF26A TEX12 SPX ST6GALNAC2 ST8SIA4 GCH1 RHD
CPA3 CAPN11 LOC124901449 C11orf87 VAX2 PNLIPRP1 LCN1 LGALS2 RHOXF2 COX8C SIX3
